GSE131649 4 V 0 HEMIN HUMAN
Homo sapiens, Enrichr library RummaGEO DrugPerturbations 2025

Study: GSE131649
Set type: genes differentially expressed after treatment with a drug or compound
Resource: https://rummageo.com/

Up-regulated or higher (370):
SNRPB, ATG101, MRPL47, USP39, RAD23A, TREM1, LYVE1, GOLGA8B, RAB40AL, GPKOW, MRPS10, RAB5IF, PSMC2, ZNF160, PIK3R3, SLC35A2, ARID3B, CCL2, PLPBP, POLR2C, SMYD5, TRAFD1, TMEM245, TLR6, ZSWIM1,
ALYREF, CPHXL, TFG, SLC9B2, SIKE1, OTULIN, TBC1D10B, PCMT1, NUMBL, EMC3, LSM1, JOSD2, CDR2L, EIF2B4, UFM1, HPS5, PSMC3, HDAC1, ZC3HC1, NDUFAB1, EFCAB7, SRPRA, PCOLCE2, METTL4, MGST1,
RMC1, PGM3, MARCOL, PLPP3, PSMA5, EFHB, ASPH, ZNF436, TMEM39A, ZNF701, LRRC8E, PHTF1, SPRYD3, ERGIC2, RFX3, CNOT9, TIMCC, EOLA2, RNF10, PITRM1, BORA, CARD18, PHF21A, RBBP5, SCAF1,
IKBKG, TBCC, WASHC4, BAK1, IFT20, MCL1, YIPF5, TRIM39, UBALD2, TNF, ECD, COPB1, RIC8A, TERF2, UBE2H, YPEL3, CDO1, PMAIP1, ZNF28, RBM42, ESS2, STX5, SNX19, NES, DNAJB2,
CCDC174, TMF1, NQO1, HBG1, SLC4A1AP, TSLIG3A, CTSL, ANKRD52, SF3A3, OSBP, HINFP, GPANK1, TREX1, ADCY1, ZNF425, CDK11B, ZNG1E, KDM7A, KIAA0319, CRIPT, ALG2, PSMA1, DIS3, ZNF841, MTERF3,
GOLGA2, SRP19, TSR2, CLEC1B, MTX1, HBG2, ABHD16A, PEA15, SSX1, SLC10A1, COPS5, SENP5, POLR1H, CASC3, PRPF4, NUP153, UBE2V2, POMZP3, ENPP3, PLPPR3, DNAJC13, HJURP, CHMP5, PSMA3, APPBP2,
CDR2, UBE2A, ORC3, NRDC, PGBD1, CREM, LSM3, BCDIN3D, THUMPD3, PHF20L1, SERF2, GNAL, DDX51, ZNF134, ITCH, NRIP3, TUBA4A, SELENOK, LIPH, SHC1, PCDHB16, MED10, ERAL1, PRDX1, MRPL46,
NUP43, UBAP1, ZC3H3, PPP3CC, NPRL3, PAIP2, LIMA1, CDADC1, HPD, FKBP14, TMEM79, GBP2, BCAS2, HPGD, MIPEP, DNAJA3, ZNF746, CASTOR2, SF3B2, ATG4D, TVP23C-CDRT4, SRP68, CRLS1, BAG1, SPAG5,
SPEM3, CPNE1, DAD1, EDEM3, PI16, PUS10, EMC8, BIN1, PEX12, ZNF761, TMEM128, HTATIP2, NIP7, MORF4L2, UBFD1, MYH6, PPP2R1B, BECN1, ZNF263, ARCN1, BET1, DAXX, ANKS3, SLAMF9, NLN,
DHDDS, LRRC59, RBM8A, SEC24C, RIDA, KDR, SPANXA2, TM4SF19, RANBP9, DMXL1, SQSTM1, C8orf33, MED8, TTC38, SH3GL1, GXYLT1, TFB2M, ABT1, RINT1, CHIC2, MRPS23, PSMB3, GTF2E2, BBOF1, BRF2,
PDLIM4, GLO1, HAT1, TUFT1, C19orf25, SAP30BP, VARS2, S100A10, ATG9A, FAM8A1, TANGO2, UIMC1, SRP54, AKR1C3, GOSR2, TM4SF1, PSMB6, SRMS, PIAS3, GPNMB, KANSL2, RHOB, GCLM, FGD6, OTUD5,
LAMC1, UPP1, FAM168B, MCEE, ITPKC, AKR1C2, ERCC4, ZFR, DLX3, PGAM4, CENPO, ZNF670, FCF1, ZNHIT1, RNASEH1, RARS1, UNC45A, SRPRB, SELENOO, ATP2B4, KIN, POFUT2, ZNF480, ATOSB, RAB12,
FAM13B, XRCC4, NOL6, YES1, ASF1A, SCYL1, SEC61G, TP53BP1, E2F4, ARF4, PIR, PIGS, UBN1, PEX13, ATM, AKR1B1, MTRF1L, GFER, ZNF10, TMEM38B, SEC24A, NPLOC4, USP11, SNRPC, PPP1R8,
TMEM167B, AMPD3, MAMLD1, PI4KB, TUT1, STIL, SESN3, DNAJA4, SLC7A11, ABHD4, EIF1AD, GOLGA3, PRDM4, BRPF3, FTL, MEP1B, NAPG, LMNA, HIKESHI, NSUN5, CCDC186, BABAM1, SLC39A1, MRPL37, RPS6KB2,
FAM53C, SLC2A12, GOLT1B, TFPI, ZNF3, ZSCAN29, FAM209A, SAT2, CSRNP2, SAR1A, TNFAIP8L2-SCNM1, GPC1, TDP2, CDKN2AIP, OAZ2, NPC1, DDX23, TFE3, ZWINT, UBE4B

Down-regulated or lower (222):
NUP210, ADAMTSL4, GALNT5, VIL1, VASN, ADAMTS13, BRWD3, DEGS2, SH3PXD2B, TMC6, PPARGC1B, PRKX, SLC38A2, TRIM33, IL32, SMPDL3B, TM7SF2, ZAP70, CFAP107, SCG3, RNF44, PCSK9, TMCO6, NFKBIA, AEBP1,
KLHL29, S1PR3, PLA2G12A, LRBA, TMC8, RPL38, FBL, ARHGAP30, PAFAH1B3, AIF1L, INHA, TRIM7, KCNH2, RASGRP1, FUOM, KLHDC4, MXRA8, KMT5A, CNKSR3, MEX3B, SLC33A2, THG1L, EMILIN2, ZNF541, ZNF648,
MOB3B, LOC102724023, ACRBP, TRPV6, C11orf21, RERG, THRB, LMNB2, KIT, CYB561A3, IGSF23, TSHZ3, MTMR1, AFF3, CES3, SEMA6B, EXOSC6, PI4KA, MIMS2, RPL36, GAA, ITGA2B, GVQW3, ART5, NLRP4,
ITIH5, SNX5, CHST3, TTLL12, ONECUT2, SYT15, BCAM, FSTL3, TTC21A, VPS13D, PTGR2, PNMA3, ZNF385C, AKAP1, ATIC, MFSD2B, WSB1, CCDC146, KRT77, KDM1A, H2AC25, FBXO2, NEB, KRT72, CCDC144A,
DTWD2, ACY1, LDHD, SMARCA4, CNN1, DNMT1, GDF11, MNX1, NFATC4, TFR2, ERBIN, FAM53B, PRXL2A, KISS1R, RPS29, FAM178B, PPIL2, ANKRD36B, GLUL, DHRS4, ROGDI, SLC37A4, ACKR1, TNFRSF6B, TSPAN32,
H1-3, THADA, OR2AT4, HIVEP3, C3, SEPTIN14, PLXNB2, SMDT1, RPS28, C10orf105, MUC1, OBSCN, NHEJ1, DIPK1B, MRPS27, TMIE, AIG1, WDR48, SACK1A, TNFAIP3, MYO15B, FER, CC2D2A, LTBP4, AGRN,
KCNQ4, TGM2, HNRNPA2B1, FKBP10, DPP7, PROB1, UAP1L1, PHYKPL, RAB3IL1, VIPR2, DHRS4L2, TMEM35A, SETD6, NFE2, UBAC1, TUBB4A, STEAP3, CCDC102A, LAMP3, MTA1, DIRAS3, DLK1, MATK, NOP14, ASPNAT,
TRIM67, ENTHD1, LRPPRC, SLC25A3, IFI30, DNAJC18, DGKA, CD37, MELTF, IL9R, ARMC6, SYCE2, TOP2A, ABCA3, EEF1A2, COMTD1, MUC4, ADTRP, HSPG2, METAP1, ABCA2, LAMA5, CEP164, RPS24, IL2RG,
LRCH2, BMX, TMEM63B, HSD17B8, NUDT7, CLDN5, TAF15, EXOC3L4, PRSS21, INF2, C20orf96, CLCNKB, SLC12A7, BST2, POLD1, ATP11A, HSPD1, GALNT2, ENOSF1, ISYNA1, PRXL2B, RELN
